Organism: Homo sapiens
Source: Enrichr library RNAseq Automatic GEO Signatures Human
Set type: genes differentially expressed between conditions of a GEO RNA-seq study

Up-regulated or higher (250):
SFXN3, TMT1A, HLA-DMB, RPL31P58, CSPG4P11, KIF21B, LINC00674, IFIT1, ANO9, MDC1, MAML2, SH3BP1, PCDHB1, STX16, MAP2K3, RP5-864K19.6, TTC39C, HELZ2, PREX1, PHOSPHO1, POU6F1, AC004951.5, RFLNB, ANKDD1A, ZFHX2,
NIBAN2, TRGV1, TLR5, CXCR5, PRICKLE3, HIC1, RP11-613M10.8, MADD, GHRL, SBNO2, LCP2, SNX18P13, CXXC4, PAK1, TRIOBP, TDRD12, PLEC, RENBP, MEF2D, ACE, PRH1-PRR4, APOLD1, PPARD, RRAGC, TRGV2,
AHCYP7, ADCY7, CUX2, RUNX3, RAB11FIP4, SGCD, AC093162.5, HUS1B, LRRC24, HMGA2, CASP10, NKG7, ARID3B, SH3BGRL3, ANTXRLP1, MOB3A, RP11-206L10.2, SREBF2, TOM1L2, PHTF1, CCDC69, CTD-2651B20.5, MIDN, CHDH, PATL2,
RP11-384K6.6, KCNAB2, GOLGA7B, IFI27, LTBP3, AMPH, ADAMTS10, SLC16A3, AC004980.7, TMEM106A, CSF1, GPR65, FERMT3, ANTKMT, CCR4, CFL1P5, DUOX1, CYTH4, IL9RP3, MYO1F, HDAC5, MINDY1, MAP3K8, STK10, RP11-420K14.2,
PTPN12, PTPRJ, NAPRT, RP13-638C3.6, LIMD2, EMP3, ARNT2, PDLIM7, CCDC200, EXPH5, ZBTB4, IRF7, TXNRD2, ABI3, P2RX4, INF2, GLMP, CTSW, RGS9, EVI2B, CCDC88B, AC004383.3, IL6R, PIP5K1C, ADGRG5,
TMEM63A, ITGB7, LPAR5, TACC2, PCDHGA2, TRGV5, C2orf80, IQGAP3, TFE3, TMC6, FLNC, DUSP9, EPHA1, TIPE2, MYBL1, PTP4A3, IQCN, TRABD2A, APOBR, GRK6, TRGV4, STAT6, ULK2, BCAN, CCDC92,
EEIG1, CTD-2010I16.1, IL2RB, TRGV3, FTH1, PSD4, RNF125, CNTNAP1, ID3, CALCB, ELF4, RP3-355L5.3, GOLGA8K, PLIN4, PTPN14, CXCR3, ANTXR2, ANO8, PRKCQ, SKI, ADAMTS7P4, PCDHGA12, GPR18, RASAL3, TLX1,
WWP1, FLACC1, ARHGEF39, FLT3LG, FGL2, DPPA3P1, AKNA, RTEL1P1, C1RL, CORO1A, RP11-820K3.3, RP11-188C12.2, RXRA, SECTM1, VSIG10, RARA, IL9R, SH2D3A, DIP2A, CYB561, PLCB2, RAPGEF3, ZNF835, ESRP2, KIAA0513,
CDHR3, MAF, ASL, MYO1E, KIAA1549, ABR, SYTL1, KCTD1, PNPLA6, RP4-566D2.1, DOK2, AL645728.1, LMTK1, RSAD2, LRCH4, RGS3, NOTCH2, MAST1, NUMBL, PIK3C2B, RP4-591B8.2, SNAI2, CNR2, FLOT2, ABCC3,
AGAP9, RP11-571F15.3, DGKD, IGF2BP1, TMEM8B, SLC7A11, PACSIN3, PLAC8, RARG, GOLGA8Q, CCDC136, CELSR3, RPL29P11, RNF166, G6PD, EHBP1L1, PGCKA1, AC011330.5, CREB3L2, MMP25, CICP14, RP11-235E17.2, DMTN, CACNA1D, SLC2A11

Down-regulated or lower (250):
NDC1, TFDP2, ANKRD46, FAT1, SBNO1, ITGA6, NDUFA5, USP7, TMEM50B, LMNB2, LIG4, ZNF101, RTL6, RTF1, BAG4, RASGRP2, ZNF107, TRMT6, METTL16, RGPD1, ARL5A, TMEM170B, SOCS4, MTA3, PUS7,
UHRF1, DAB2IP, PTDSS1, HNRNPA1P21, SVOPL, HMGB1, HSPH1, ERLIN2, HOMER1, SUPT16H, PAFAH2, CSGALNACT1, LAMP2, FABP5P7, GDI2, PLAG1, DOCK9, GNA13, SLC16A6, RFX8, PTPN3, NUP88, IPO11, FTSJ1, ZDHHC20,
ENPEP, HIVEP2, BLTP3B, AC073415.2, TRBV7-2, USP39, USP38, AMIGO3, MAFK, ALDH3B2, PM20D2, DNTT, RHOQ, F2R, DNMT1, NUDT15, ALDH9A1, BCL2L1, BLTP2, NUP93, PXYLP1, USP1, L1TD1, MTF2, CLIC4,
GNA15, HIPK3, TOP1MT, AUNIP, THG1L, CNIH4, RPGRIP1L, AGO4, SELL, LRIG1, SPTLC1, PSMG1, CYB5D1, TK2, PALM2AKAP2, BANF1, GOLGA4, RDH10, RCAN1, ZBTB24, NANP, GNB1, HBEGF, YES1, PLGLB1,
RORA, SEC24A, PSMA6, NKD2, MRPS35, MTERF3, IL10RB, IL7R, KCNA3, KIF5B, RUVBL2, RGPD2, UCK2, PXK, NCAPD2, LSM14A, HERPUD2, RAD23B, KLHL42, ABHD13, MYB, DAP3, HIF1A, ARPP21, SEC24B,
MTPN, CLPTM1L, GAS7, SRPK2, NUDCD1, FAM120AOS, TXLNG, SCAMP1, TCFL5, FAR1, PRPS2, ZNF443, UGP2, ATE1, ANKRD28, PTBP3, RP11-673C5.1, FKBP4, UBE2L6, ADGRG1, PDSS1, CIPC, LDLRAD4, GFI1, TMEM186,
MBTPS1, QKI, IRX3, LRRC28, PSAP, LBH, DENND10, SLC29A1, CCT8, ICMT, CEP70, GCNT1, YWHAH, NEU3, PTAR1, KDM1A, UBE2J1, EEIG2, GOPC, BIVM-ERCC5, DPF3, SLC35F3, MAL, TLN1, MZB1,
OXCT1, FXYD2, JAKMIP1, ATF2, DRAP1, ZNF681, REST, OSGIN2, ALYREF, ALG1, SMAD6, CPSF3, G3BP2, CCR8, RANBP2, MOGS, YBX3, ZHX1, SLC71A1, CORO2A, ALCAM, NUCLEOLIN, ALDH5A1, ZKSCAN2, CUL1,
SLAIN1, SEH1L, THUMPD1, ACSL4, CAND1, POLR3E, CRY1, C1QBP, PRMT5, LCT, SMIM13, DHX40, FOXO3, SHQ1, POLR3G, ATP11C, ZFP1, NEK7, LGALS9B, CASC3, GTF3A, ATP13A3, SLC4A7, GLO1, ERMP1,
IGLL1, SUCLG1, ABTB3, IVNS1ABP, PCGF5, TSHR, KIF3A, STX2, EIF3A, TC2N, XPR1, GFUS, RNF168, ODC1, NGLY1, DIP2C, ABCC5, TRBV5-4, TTC13, CCDC138, GPN1, CHRNA3, IDH3A, ZNF37A, CHML

Gene list: Total All-Sil Tlx1 Knockdown GSE110635 1
Study: GSE110635
